Signature: BORTEZOMIB
Species: Homo sapiens
Database: PTMsigDB
Category: sites that change under a drug in P100 assays

Proteins with sites that go up (83):
- ZNF622 (zinc finger protein 622): S143 up
- PDS5B (PDS5 cohesin associated factor B): S1383 up
- MYBBP1A (MYB binding protein 1a): S1163 up
- RANBP2 (RAN binding protein 2): S781 up
- MARCKSL1 (MARCKS like 1): S36 up
- CACYBP (calcyclin binding protein): S3 up
- MAP7D1 (MAP7 domain containing 1): S399 up
- PITPNM3 (PITPNM family member 3): S321 up
- CD2AP (CD2 associated protein): S510 up
- RBM20 (RNA binding motif protein 20): S679 up
- NOLC1 (nucleolar and coiled-body phosphoprotein 1): S538 up
- SMAD9 (SMAD family member 9): T136 up
- TSC2 (TSC complex subunit 2): S1411 up
- REPS1 (RALBP1 associated Eps domain containing 1): S537 up
- RBM26 (RNA binding motif protein 26): S127 up
- DPYSL3 (dihydropyrimidinase like 3): T509 up
- LMNB1 (lamin B1): S391 up; S393 up
- EBAG9 (estrogen receptor binding site associated antigen 9): S36 up
- MYO18B (myosin XVIIIB): S2495 up
- RPS29 (ribosomal protein S29): S9 up
- EIF4G1 (eukaryotic translation initiation factor 4 gamma 1): S1194 up
- RAPGEF6 (Rap guanine nucleotide exchange factor 6): S1094 up
- GPRIN1 (G protein regulated inducer of neurite outgrowth 1): S850 up
- EDC3 (enhancer of mRNA decapping 3): S161 up
- HRC (histidine rich calcium binding protein): S221 up
- BCLAF1 (BCL2 associated transcription factor 1): S268 up
- PRP4K (pre-mRNA processing factor kinase PRP4K): Y849 up
- FOXN3 (forkhead box N3): S448 up
- NOC2L (NOC2 like nucleolar associated transcriptional repressor): S56 up
- HJURP (Holliday junction recognition protein): S412 up
- NSD3 (nuclear receptor binding SET domain protein 3): S585 up
- PIKFYVE (phosphoinositide kinase, FYVE-type zinc finger containing): S1754 up
- LRRFIP1 (LRR binding FLII interacting protein 1): S120 up
- DSP (desmoplakin): S2821 up
- ARHGAP24 (Rho GTPase activating protein 24): S464 up
- MLLT1 (MLLT1 super elongation complex subunit): S292 up
- SMARCA4 (SWI/SNF related BAF chromatin remodeling complex subunit ATPase 4): S1417 up
- ASAP3 (ArfGAP with SH3 domain, ankyrin repeat and PH domain 3): S286 up
- CARMIL2 (capping protein regulator and myosin 1 linker 2): S1381 up
- ULK1 (unc-51 like autophagy activating kinase 1): S556 up
- VEPH1 (ventricular zone expressed PH domain containing 1): S430 up
- KIF1A (kinesin family member 1A): S1370 up
- PPP1R35 (protein phosphatase 1 regulatory subunit 35): S52 up
- APC (APC regulator of Wnt signaling pathway): S2533 up; S2535 up
- USP24 (ubiquitin specific peptidase 24): S1299 up; S1141 up
- CDC42EP3 (CDC42 effector protein 3): S144 up
- NOP2 (NOP2 nucleolar protein): S732 up
- RALBP1 (ralA binding protein 1): S29 up; S645 up
- SMAD3 (SMAD family member 3): T132 up
- EIF3F (eukaryotic translation initiation factor 3 subunit F): S258 up
- SSH2 (slingshot protein phosphatase 2): S461 up
- AHNAK (AHNAK nucleoprotein): S559 up
- PPIG (peptidylprolyl isomerase G): S687 up
- JPT1 (Jupiter microtubule associated homolog 1): S87 up
- SLC4A1AP (solute carrier family 4 member 1 adaptor protein): S82 up
- WAC (WW domain containing adaptor with coiled-coil): S64 up
- PWP1 (PWP1 homolog, endonuclein): S50 up
- SAFB2 (scaffold attachment factor B2): S444 up
- SMARCA5 (SNF2 related chromatin remodeling ATPase 5): S116 up
- WRNIP1 (WRN helicase interacting protein 1): S65 up
- PHLDB1 (pleckstrin homology like domain family B member 1): S461 up
- SH3BP1 (SH3 domain binding protein 1): S262 up
- HP1BP3 (heterochromatin protein 1 binding protein 3): T51 up
- RPS6KA4 (ribosomal protein S6 kinase A4): S745 up
- Q16637: T69 up
- LDB1 (LIM domain binding 1): S302 up
- ZC3H18 (zinc finger CCCH-type containing 18): S487 up
- ZNF362 (zinc finger protein 362): S404 up
- GTPBP4 (GTP binding protein 4): S558 up
- RPL28 (ribosomal protein L28): S37 up
- FLNA (filamin A): T2599 up
- PRRT3 (proline rich transmembrane protein 3): S815 up
- CBX4 (chromobox 4): S291 up
- RBM12B (RNA binding motif protein 12B): S575 up
- VIM (vimentin): S420 up
- DOCK7 (dedicator of cytokinesis 7): S2129 up
- MTMR4 (myotubularin related protein 4): S629 up
- MAP1A (microtubule associated protein 1A): S1172 up
- MSL2 (MSL complex subunit 2): S345 up
- NCOR1 (nuclear receptor corepressor 1): S1281 up; S1322 up
- SH3PXD2A (SH3 and PX domains 2A): S593 up
- SEPTIN9 (septin 9): S85 up
- GIGYF2 (GRB10 interacting GYF protein 2): S30 up

Proteins with sites that go down (44):
- ABL2 (ABL proto-oncogene 2, non-receptor tyrosine kinase): S620 down
- ATAD2 (ATPase family AAA domain containing 2): S41 down
- ATXN1L (ataxin 1 like): S615 down
- CAAP1 (caspase activity and apoptosis inhibitor 1): S312 down
- CCT2 (chaperonin containing TCP1 subunit 2): S3 down
- CDC42EP4 (CDC42 effector protein 4): S292 down
- CFL1 (cofilin 1): S3 down
- CTTN (cortactin): T401 down
- DPYSL2 (dihydropyrimidinase like 2): S522 down
- DSN1 (DSN1 component of MIS12 kinetochore complex): S58 down
- DTD1 (D-aminoacyl-tRNA deacylase 1): S197 down
- EEF2 (eukaryotic translation elongation factor 2): T57 down
- EIF5B (eukaryotic translation initiation factor 5B): S113 down
- FOXK1 (forkhead box K1): S101 down
- GSK3A (glycogen synthase kinase 3 alpha): Y279 down
- HSPB1 (heat shock protein family B (small) member 1): S78 down
- IRF2BP2 (interferon regulatory factor 2 binding protein 2): S240 down
- KLC1 (kinesin light chain 1): S561 down
- LARP7 (La ribonucleoprotein 7, transcriptional regulator): S261 down
- LMNA (lamin A/C): S22 down
- MKI67 (marker of proliferation Ki-67): S1207 down; S1679 down
- MLF2 (myeloid leukemia factor 2): S238 down
- MPRIP (myosin phosphatase Rho interacting protein): S619 down
- MYH9 (myosin heavy chain 9): S1943 down
- NCOA5 (nuclear receptor coactivator 5): S126 down
- NRDC (nardilysin convertase): S94 down
- NUMBL (NUMB like endocytic adaptor protein): S324 down
- OSBPL11 (oxysterol binding protein like 11): S181 down
- PA2G4 (proliferation-associated 2G4): S2 down
- PARN (poly(A)-specific ribonuclease): S163 down
- PDLIM5 (PDZ and LIM domain 5): S111 down
- PHLDB2 (pleckstrin homology like domain family B member 2): S204 down
- PLEC (plectin): S4382 down
- PLIN3 (perilipin 3): S241 down
- PPFIA1 (PPFI scaffold protein A1): S763 down
- RAF1 (Raf-1 proto-oncogene, serine/threonine kinase): S43 down
- RBM14 (RNA binding motif protein 14): S627 down
- RNPS1 (RNA binding protein with serine rich domain 1): S266 down
- SF3B2 (splicing factor 3b subunit 2): S309 down
- SLAIN2 (SLAIN family member 2): S366 down
- SRSF11 (serine and arginine rich splicing factor 11): S483 down
- SSH1 (slingshot protein phosphatase 1): S937 down
- TCOF1 (treacle ribosome biogenesis factor 1): S233 down
- TTN (titin): S33614 down

Proteins with sites that go both ways (3):
- ZNF592 (zinc finger protein 592): S1089 up; S322 up; S460 down
- SRRM2 (serine/arginine repetitive matrix 2): S1188 up; T2289 down; S924 down
- MAP4 (microtubule associated protein 4): S825 up; S806 down
